# Nisoldipine-1125 mg/kg in Water-Rat-Liver-3d

Organism: Rattus norvegicus
Source: Enrichr library DrugMatrix
Set type: genes differentially expressed in rat or human cells and tissues after a compound
Resource: https://ntp.niehs.nih.gov/drugmatrix/

Up-regulated or higher (333):
Abca8a, Abcb11, Abhd14b, Acad8, Acadm, Acadvl, Acly, Acox2, Acsm2, Acy1, Adi1, Agxt2, Akr1a1, Alad, Alb, Amigo3, Anapc11, Anapc2, Apcs, Apoa1, Apoa2, Apoa5, Apoe, Arap1, Arf5,
Arpin, Aspg, Tat, Atp5f1d, Atp5mc2, Atp5mc3, Atp5pb, Atp6v0b, Atp6v1c1, Azgp1, Banf1, Bet1, Bkgd, Bloc1s2, Bri3, Bsg, C13h1orf115, C1qbp, C1qc, C4bpa, C9, Ca3, Carhsp1, Cbr4, Ccs,
Cd1d1, Cd63, Cdc42, CES5, Chst10, Cideb, Cisd1, Clybl, Cmpk1, Cnot10, Cnpy3, Coa5, Copa, Copb2, Cope, Cops4, Cops9, Copz1, Cox14, Cox19, Cox5a, Cpb2, Ctdsp1, Cxxc5, Cyp2a2,
Cyp2c22, Cyp2c6, Cyp3a23-3a1, Dcxr, Degs1, Dhrs1, Dmac1, Dmgdh, Dnpep, Dpys, Dram2, Eif3g, Ephx1, Erp29, Ethe1, Fads1, Fads2, Fahd2a, Fam111a, Fasn, Fbp1, Fcf1, Fkbp11, Fkbp1a, Fmo1,
Fmo5, Ftcd, Gadd45gip1, Gamt, Gars1, Gbe1, Gldc, Glyatl2, Gmppa, Gnmt, Grhpr, Grpel1, Gsr, Gsta2, Gstm1, Gsta3, Gstt3, Haao, Hao2, Hbs1l, Hcfc1r1, Hmg20b, Hnrnpm, Hoga1, Hprt1, Hrg,
Hsd17b6, HSD3B, Iah1, Id3, Idh3g, Immt, Itih3, Jade1, Kat5, Kdm5b, Kgd4, Khk, Pnp, Klkb1, Kynu, Lage3, Lamtor1, Larp7, Ldha, Lias, Lman1, LOC120101643, Lrp1, Ltbp4, Maf,
Maf1, Manba, Maob, Masp2, Mat1a, Mat2b, Mcee, Me1, Mgat1, Mgst1, Mpc1, Mpst, Mrpl14, Mrpl15, Mrpl16, Mrpl17, Mrps11, Mrps12, Mrps23, Mrps24, Mrps25, Mrps33, Mrps5, Mrps7, Mrps9,
Mtarc1, Mtarc2, Nap1l4, Naxd, Naxe, Ncln, Ndufa5, Ndufaf8, Ndufb11, Ndufb8, Ndufs7, Nedd8, Nipsnap1, Npc2, Nubp1, Nupr1, Orm1, Osbpl9, Oxa1l, P4hb, Pacsin3, Pbld1, Pccb, Pdk1, Pecr,
Pemt, Pfdn1, Pfdn5, Pgam1, Pgap2, Phb2, Pklr, Plbd2, Plg, Plpp3, Pmvk, Pnrc2, Pold4, Pole4, Polr2c, Ppa1, Ppp1ca, Ppp2r1b, Prkra, Proc, Prodh2, Psma1, Psma2, Psmb10, Psmb7,
Psmb9, Psmd11, Psmd3, Psmd4, Psmd9, Psme1, Ptprj, Pttg1ip, Pyroxd2, Rab38, Rack1, Rarg, Rarres2, Rbp1, Rcbtb2, Rexo2, RGD1561181, RGD1564906, Rmnd5a, Rnd2, Rnf114, Rnf5, Rpl10, Rpl12, Rpl39,
Rpl6, Rps10, Rps19, Rtl8a, Rufy3, Sccpdh, Scp2, Sdf2l1, Sdhb, Sec11a, Sec22b, Sec31a, Selenbp1, Serf2, Serp1, Serpina10, Serpina11, Serpina3n, Serpind1, Serping1, Shmt2, Sigmar1, Slc10a1, Slc17a5, Slc22a18,
Slc22a7, Slc25a3, Slc2a2, Slc34a2, Slc37a4, Slc39a4, Slc66a2, Spcs3, Srp68, Srrm2, Srsf5, Ssna1, Ssr2, Stap2, Stmp1, Sult1e1, Sumo3, Tacr1, Taldo1, Tent2, Thnsl2, Timm21, Timm23, Timm8a1, Tjp1,
Tmed10, Tmem14c, Tmem176a, Tmem205, Tmem256, Tmt1a, Tnfaip1, Tnfrsf9, Tprg1l, Trap1, Trappc6a, Tspan12, Tst, Tuba1b, Tubb4b, Txn1, Tyrobp, Ube2z, Ubl4a, Upb1, Urah, Uso1, Usp5, Uxt, Vdac2,
Vps25, Vps29, Wbp2, Wdr83os, Wfdc2, Yipf5, Zfand6

Down-regulated or lower (267):
Smpdl3a Fyttd1 Atp5f1c Hsd17b2 Mrpl41 Vmp1 Tpt1 Kmt2b Dpyd Trim11 Chpt1 Rps8 Nop10 Pgk1 Ndfip1 Retsat Hdip1 Zc3h15-ps3 Canx Rab29 Rab5if Fam162a Cdc50a Pah Fgb
Snw1 Ugt2b15 Acadl Mbl1 Vkorc1 Vegfa Msmo1 Pgap6 Hypk Rida Rpsa Tollip Perp Hacl1 Fmo3 Rpl32 Cyp51 Asic3 Sdcbp Dus1l Acta2 Cbs Fetub Cd302 Nr1h4
Cox7b RT1-Da Mag Son Hsd17b12 Pdia3 Hmgn1 Auh Pts Smpd1 Ndufs2 Pnrc1 Cyb5a Gclc Ehhadh C3 Aadac Kdelr2 Psme2 Cyp3a18 Avpr1a Bach1 Smad5 Rps17 Tgoln2
Hspe1 Gnpnat1 Cyp1a2 Adtrp Cyp2e1 Dgat2 Ldhal1 Mrpl27 Sult1a1 Rnase4 Asgr1 Ppcs C17h6orf62-ps1 St3gal6 Ppp1r3c Tmem150a Hspa8 C10h5orf15 Popdc2 Acox1 Hsd17b10 Sts Fam120a Fabp7 Aadat
Inhbe Lactb2 Pxmp2 G0s2 Icam1 Cyp7a1 Glul Nr1h3 Stmn1 Nudt4 Adh1c Emc2 Slc38a2 Nptxr As3mt Slc22a1 Psma4 Tsc22d1 Eif5 Cebpa Slc25a30 Cd74 Abat Amacr Aldh6a1
Lamp2 RGD1565157 C5l1 Rpl10a Prdx1 Cltc Ankrd13c Cnn3 Rnf130 Cand1 Pex13 Lgals8 Rps5 Pon1 Ltap1 Nrep Selenop Rab6a Wbp1l Ahcy Sdf4 Vdac3 Tspan31 Cdo1 Prph
Ppp4r3a Ybx1 F10 Cfi Comt Chmp5 Cp Cmc1 Depp1 Ndufb7 Sephs2 Atp5mc1 Rps6 Tmed7 Rpl29 Dynlt3 Clta Enpp3 Ugp2 Hsbp1 Dpp4 Cr1l Rps11 Fabp1 Cxcl12
Hadhb Cycs Atp5mf Mrps16 Hmgb1 Idi1 Zfp36l1 Atp5f1a Agt Aif1 Cops2 Ubqln1 Amfr Echdc2 Ibsp Akr1c14 Tsku Gjb1 Apoc1 Capn15 Psmc2 Snrpel1 Uqcrh Ppp1r14a Akap4
Serpina3m Eif5b-ps1 Pck1 Acyp1 Lcat Hp Memo1 Dstn Rbis Eif4a1 Psma5 Aox1 Churc1 Rps3a Ndufb5 Fth1 Rpl23 Pitpnb Gclm Ran Tm9sf2 Cyp4f6 Dnajc3 Ndufa3 Rpl35a
Ang Itih4 Cavin3 Ccl6 Map2k5 Lipc Ip6k1 Ndufv2 Eif2s2 Rps20 Psmb4 Nme2 Sdc2 Eef1b2 Insig2 Ces1c Bcap31 Vps51 Esd Pdia5 Pon2 Snrnp25 Ece1 Sparc Pgrmc1
Peli1 Sptbn1 Furin Hspa5 Tram1 Hmga2 Sult2a1 Prelid1 Etfb Vtn Aldh3a2 Eci3 Ube2b Timm10 Adra2b Isca2 Acsl1
